Gene list: LINC00339-ASO_G0218510_04-DEGs
Species: Homo sapiens
Database: Enrichr library FANTOM6 lncRNA KD DEGs
Set type: genes differentially expressed after knockdown, knockout, mutation or overexpression of the named gene
Resource: https://fantom.gsc.riken.jp/6/

Down-regulated or lower (9):
- CDC42EP1 (CDC42 effector protein 1)
- CIAO1 (cytosolic iron-sulfur assembly component 1)
- HDGFL2 (HDGF like 2)
- ICMT (isoprenylcysteine carboxyl methyltransferase)
- MRPS6 (mitochondrial ribosomal protein S6)
- NOP56 (NOP56 ribonucleoprotein)
- SDC4 (syndecan 4)
- SLC5A3 (solute carrier family 5 member 3)
- UQCC5 (ubiquinol-cytochrome c reductase complex assembly factor 5)
